Organism: Homo sapiens
Source: Enrichr library LINCS L1000 Chem Pert
Set type: genes differentially expressed after treatment with a drug or compound
Resource: https://clue.io/

Up-regulated or higher (113):
ABCB6 ACTG1 ADCY2 ADCYAP1 AFF1 AK2 ALOX5AP ANGPT2 ANP32A ANXA2P1 ANXA2P2 APBA3 APEH APMAP APOBEC3A ARHGAP25 ASB4 ASRGL1 ATP2B1 ATXN2L BAHCC1 BIK BTBD2 CA14 CACNA1D
CACNB2 CACNG4 CACNG5 CAPG CAPN10 CAV2 CBFA2T2 CCHCR1 CCKBR CCL25 CCND2 CD44 CDH3 CDHR1 CEBPD CFH CFLAR CIB2 COL1A1 CXCR6 CYTH3 DCAF10 DDB1 DHRS12 DNAH9
DNAI2 DNAJC22 DPM2 DSTNP2 EDA EDEM3 EI24 ELP4 ENDOU ERLIN1 ETV2 FOXC2 FRS2 FSCN1 GABRA3 GLP2R GNAT1 HAVCR1 HDAC6 HEY1 HLA-C HOMER2 HSD17B11 HTR5A IDUA
IFNAR1 INF2 ITGA4 ITGAE ITGBL1 ITPR2 JPT2 KDM4C KLK3 LINC03124 MLEC NOSIP NOX1 NPAT PAGR1 PKP3 PNLIPRP2 PPARG PPP4C PTK2B RAD50 RBMS1 RSU1 SDHAF3 SLC27A3
SPDEF STK10 SYK TAAR3P TAF1A TBC1D1 TBC1D31 TBC1D9B TRIM13 UBQLN2 UTP14A VWA7 XK

Down-regulated or lower (222):
ETF1, EPHA4, COBLL1, PXN, ARSB, HMGCS1, NOLC1, CAPRIN1, CSGALNACT2, SNHG20, EHF, CASK, CDC42EP3, PPP1R13B, ALOX12, CES3, B4GALT7, C7, GFI1B, DPF2, FLJ11292, COX6A1, CETP, ADGRA2, TMEM267,
HBB, ANO10, LHCGR, AGRN, GGTLC2, H2AC6, ATP6V0A1, ADAMTS2, CCND2, DOT1L, GTF2A1, LSR, RPL39L, ANKLE2, COX5B, CCNK, NRG1, CRB1, CD320, GYG2, GLRX, ABHD5, DIRAS3, CALU, DYNC1LI2,
CD84, ARHGAP35, SKIC2, CLEC5A, ANXA3, ARHGAP26, CHRNA4, EED, PAFAH1B3, HIF1AN, COMT, ABCF2, NR2E3, COL4A6, HPCA, PLXNA1, PRKACA, CHMP1B, ABCC8, COL11A2, ADAMTS7, CLTC, DUSP1, DYNC1H1, LAGE3,
ADCY3, DEGS1, ASB8, CNOT4, CMPK1, H2AC8, CCDC33, PSMA7, ADGRE3, CLINT1, TIMM17B, ADAM5, TRAM2, LDAH, CDC16, DBN1, CTRL, ATP5MJ, TGFBR2, APRT, CCPG1, AKTIP, BZW1, TFAP2A, PYY,
OPLAH, BCL7A, ARHGAP15, LAG3, FUBP1, GAST, FAM13A, DCAKD, SLC3A2, AAK1, GPX7, CAPZB, ACTB, AQP1, LRRC41, MRM2, NRIP3, ASNS, AURKA, ELSPBP1, IFNA2, ABCE1, AGGF1, TIMM10B, DCP1A,
APP, COL5A1, APOA1, GMIP, DCPS, CRK, RFX5, ANKHD1, CHST3, ALX3, ENOPH1, BACH1, H2AC4, OXCT1, ADCY2, ASTN1, ADCY1, ABCC6, ARL4A, XBP1, CREBBP, CDKL5, PRRC2C, KCNJ12, AMH,
ACTR5, ARL1, ATG4B, BCL6, ADAM28, ARAP3, DNAH9, ARHGAP33, GABRG2, EIF4G1, ALOX5, ZNF862, CACNG1, SSTR3, KHDC4, IGF1R, PUF60, AASS, ALDH6A1, CCDC40, APAF1, CPNE6, CADM4, COL10A1, ASGR2,
GTPBP4, IKBKE, ATP6V1D, LINC00574, CAPNS1, GNB3, ZC2HC1C, GUCY1A2, SIKE1, CYP2C9, CRISP3, PRPF18, FZD2, ALOX12B, ATP2C1, SACK1E, CD47, UBE3C, ANAPC5, NR4A3, GK, CD55, GAS7, SLC22A1, KDELR2,
UBE3B, SATB1, STAT5B, C2CD2, TANC2, PDE4DIP, PVR, ACTA1, PTPRC, CHD9, FOLH1, AMD1, AP4S1, EGFR, AP3S2, JMJD6, FXYD3, APPBP2, GABBR1, MACF1, CPNE3, ATP8B4

Gene set: CPC001 HCC515 24H-pd 407824-10.0
